# BRD-K10882151_BO2 (inhibits RAD51)_A375_6.0_h_40.0_um

Organism: Homo sapiens
Source: Harmonizome dataset LINCS L1000 CMAP Signatures of Differentially Expressed Genes for Small Molecules
Set type: small molecule perturbation
Association: gene-small molecule associations by differential expression of gene following small molecule perturbation
Measurement: gene expression by L1000 assay

Increased expression (24):
1060P11.3, CHAC1, CYB5R1, DDIT4, DNAJB1, DNAJB4, DUSP1, GSTA1, HERPUD1, HMOX1, HSPA6, HSPH1, IFI27, IGL, ISG15, MAST4, PCK2, PIR, PSPH, PTPRO, SFN, SLC7A11, UCP2, WIF1

Decreased expression (19):
AURKA BAMBI CCNA2 CEMIP2 CENPA IER3 IGFBP3 IRS2 LAMB1 LEF1 LUC7L3 MID1 MOK NRIP1 NUSAP1 SDC2 TIMP3 TIPARP TOP2A
